Organism: Homo sapiens
Source: Enrichr library HDSigDB Human 2021
Set type: gene signatures collected for Huntington's disease research
Resource: https://www.hdinhd.org/

Genes (332):
ABCC12, ABCC8, ABLIM2, ACAA1, ACAT2, ACO2, ACSS1, ADAM23, ADAMTS15, ADORA2A, AGFG2, AGT, AKT2, ANKRD35, ANKS1B, AP1S1, APOC3, AREL1, ARF5, ARG2, ARHGAP10, ARHGAP33, ARHGEF39, ARID3B, ARMC9,
ASIC1, ASS1, ATL2, ATP1A2, ATP1B2, AVPI1, BAALC, BAIAP2, BCAN, BHLHE40, BMPER, C1QTNF12, C3, CA11, CACNA2D3, CACNB2, CACNG1, CACNG4, CAMK4, CAMKK1, CAMKK2, CAMKV, CAP1, CCM2, CCNO,
CD4, CDC42EP4, CDYL, CEP128, CES1, CES1P1, CHAT, CHI3L1, CIC, CLDN10, CLDN23, CLMN, CLSPN, CMTM5, CNKSR2, CNR1, COPG1, COX6A2, CPNE9, CROCC, CYP2A13, CYP2A6, CYP2A7, CYP2C23P, CYP2D6,
CYP2D7, CYP46A1, DDIT4L, DDX11, DDX11L8, DDX12P, DEPTOR, DIO2, DLGAP3, DMKN, DNAH1, DNAJC2, DRD1, DRD2, EBNA1BP2, ECEL1, EFHD1, ENTPD2, EPHX1, ERF, FA2H, FADS2, FAM110B, FAM184B, FAM78A,
FGFRL1, FJX1, FN3K, FOXO1, FST, GABRD, GALNT17, GGA2, GLDC, GLUL, GNAO1, GNB5, GP1BB, GPR146, GPR153, GPR37L1, GPR6, GPR83, GPT, GRIN2C, GRM4, GSK3B, GSTM1, GSTM2, GSTM5,
GTF3C4, GZF1, GZMM, HAPLN2, HBEGF, HEBP1, HES5, HEY1, HOMER1, HRH3, HRK, ID2, ID4, IDO1, IFRD2, IGFBP4, IGSF21, IL11RA, IL17RC, IL33, INF2, INKA2, INPP5J, INSYN1, ITGA10,
ITGA5, ITPKA, IVNS1ABP, JAK1, JCAD, JPH4, KCNH3, KCNIP2, KCNIP3, KCNK13, KDM4A, KDM4B, KIF27, KRT9, LANCL1, LGI4, LIN7B, LMO2, LPCAT4, LRRC75B, LYNX1, LYNX1-SLURP2, LZTS3, MAGEB1, MAGEB2,
MAGEB4, MAGEB6, MAGEB6B, MAL, MAP3K11, MAP3K12, MAP3K14, MAPK12, MAPK4, MAS1, METRN, MFGE8, MGAT4B, MOBP, MT3, MTCL1, MTF1, MYO18A, MYO3B, MYO5A, NAT14, NDUFS3, NECAB2, NHP2, NNAT,
NOMO1, NOMO2, NOMO3, NPAS2, NR1D1, NR2F6, NRARP, NREP, NRGN, NRN1L, NTRK3, NTSR2, NUP35, NUPR1, OTOF, P3H3, PAPLN, PCSK2, PDE10A, PDE7B, PDP1, PENK, PGAM2, PHACTR1, PHEX,
PHKG1, PHYHIP, PIK3R4, PITPNM2, PLEKHG4, PLEKHO2, PLK5, PLPP3, PLXNB1, POU3F1, PPARGC1B, PPP1CA, PPP1R16B, PPP1R1A, PPP1R1B, PPP2R2A, PPP2R5D, PPP3CA, PPP4R4, PRDX6, PRIMA1, PTHLH, PTP4A2, PTPRVP, RAD9A,
RBCK1, RBP4, RFX2, RGS11, RGS12, RGS14, RHOBTB2, RNF144A, RORB, RPS6KA4, RSPO1, RXRG, RYR1, RYR2, RYR3, SBSN, SCARA3, SEC14L1, SEMA7A, SEPTIN3, SERPIND1, SFTPC, SH3BGRL3, SH3RF2, SHANK3,
SHF, SHISA2, SIPA1L3, SLC11A1, SLC18A3, SLC1A2, SLC24A4, SLC27A1, SLC27A3, SLC7A10, SLC8A3, SMARCD1, SNTB2, SORCS2, SPARCL1, SPATA21, SPATA2L, SPATA3, SRM, ST3GAL4, ST6GALNAC3, ST8SIA2, ST8SIA3, STARD10, SVIL,
SWAP70, SYNE4, SYT12, SYT9, TACR1, TBC1D8, TESC, THEM6, TIMP4, TLCD1, TLNRD1, TMEM114, TMOD1, TMPRSS6, TNFRSF25, TP53I13, TPO, TPST1, TRAIP, TRIB3, TST, UPB1, USP2, VDR, WNT7A,
ZBED6, ZBTB18, ZBTB8A, ZFYVE28, ZMAT4, ZMYND8, ZNF644

Set: Genes Down-Regulated In Expression In Striatum Of 5 Mon R6/2 HD Mice GSE26317
Study: GSE26317
